Rimonabant (Hydrochloride)_NCI-H2030
Homo sapiens, Harmonizome dataset Tahoe Therapeutics Tahoe 100M Perturbation Atlas

Rimonabant (Hydrochloride) perturbation in NCI-H2030 cell line (Tahoe Therapeutics)

Set type: drug perturbation
Association: gene-drug perturbation associations by differential expression of gene following drug perturbation
Measurement: gene expression by RNA-seq

Increased expression (100):
- ERO1A (endoplasmic reticulum oxidoreductase 1 alpha)
- PARD3 (par-3 family cell polarity regulator)
- TPM3 (tropomyosin 3)
- ACTG1 (actin gamma 1)
- SDC4 (syndecan 4)
- FMNL2 (formin like 2)
- ROBO2 (roundabout guidance receptor 2)
- DOCK4 (dedicator of cytokinesis 4)
- CCNL1 (cyclin L1)
- WDR43 (WD repeat domain 43)
- MKLN1 (muskelin 1)
- PTK2 (protein tyrosine kinase 2)
- USP3 (ubiquitin specific peptidase 3)
- APP (amyloid beta precursor protein)
- RERE (arginine-glutamic acid dipeptide repeats)
- DENND4A (DENN domain containing 4A)
- ANKRD11 (ankyrin repeat domain 11)
- MACF1 (microtubule actin crosslinking factor 1)
- CNOT1 (CCR4-NOT transcription complex subunit 1)
- PCBP2 (poly(rC) binding protein 2)
- LPP (LIM domain containing preferred translocation partner in lipoma)
- FNDC3B (fibronectin type III domain containing 3B)
- ACTR3 (actin related protein 3)
- ELL2 (elongation factor for RNA polymerase II 2)
- P4HB (prolyl 4-hydroxylase subunit beta)
- ZFAND3 (zinc finger AN1-type containing 3)
- FAM168A (family with sequence similarity 168 member A)
- UGCG (UDP-glucose ceramide glucosyltransferase)
- RPS4Y1 (ribosomal protein S4 Y-linked 1)
- ADAM9 (ADAM metallopeptidase domain 9)
- MTMR3 (myotubularin related protein 3)
- IGFBP3 (insulin like growth factor binding protein 3)
- HNRNPA1 (heterogeneous nuclear ribonucleoprotein A1)
- PSMD14 (proteasome 26S subunit, non-ATPase 14)
- ERBIN (erbb2 interacting protein)
- PAWR (pro-apoptotic WT1 regulator)
- COPA (coat protein complex I subunit alpha)
- SLC2A3 (solute carrier family 2 member 3)
- PPP3CA (protein phosphatase 3 catalytic subunit alpha)
- CYTH1 (cytohesin 1)
- UBR5 (ubiquitin protein ligase E3 component n-recognin 5)
- CRIM1 (cysteine rich transmembrane BMP regulator 1)
- ADAM17 (ADAM metallopeptidase domain 17)
- NUP58 (nucleoporin 58)
- FXR1 (FMR1 autosomal homolog 1)
- SAMD4A (sterile alpha motif domain containing 4A)
- RBM39 (RNA binding motif protein 39)
- GPRC5A (G protein-coupled receptor class C group 5 member A)
- PLOD2 (procollagen-lysine,2-oxoglutarate 5-dioxygenase 2)
- MLLT10 (MLLT10 histone lysine methyltransferase DOT1L cofactor)
- EEF1A1 (eukaryotic translation elongation factor 1 alpha 1)
- THBS1 (thrombospondin 1)
- SMOC1 (SPARC related modular calcium binding 1)
- FNBP1L (formin binding protein 1 like)
- TPD52 (tumor protein D52)
- SMURF2 (SMAD specific E3 ubiquitin protein ligase 2)
- IST1 (IST1 factor associated with ESCRT-III)
- WAC (WW domain containing adaptor with coiled-coil)
- GLS2 (glutaminase 2)
- SPAG9 (sperm associated antigen 9)
- PTPRJ (protein tyrosine phosphatase receptor type J)
- TBL1XR1 (TBL1X/Y related 1)
- TRIO (trio Rho guanine nucleotide exchange factor)
- MAP3K5 (mitogen-activated protein kinase kinase kinase 5)
- SRGAP1 (SLIT-ROBO Rho GTPase activating protein 1)
- DYRK1A (dual specificity tyrosine phosphorylation regulated kinase 1A)
- TFG (trafficking from ER to golgi regulator)
- HNRNPA3 (heterogeneous nuclear ribonucleoprotein A3)
- CDC73 (cell division cycle 73)
- PPP2R2A (protein phosphatase 2 regulatory subunit Balpha)
- HNRNPC (heterogeneous nuclear ribonucleoprotein C)
- MYL6 (myosin light chain 6)
- PLS3 (plastin 3)
- ECT2 (epithelial cell transforming 2)
- MAP4K4 (mitogen-activated protein kinase kinase kinase kinase 4)
- KMT2E (lysine methyltransferase 2E (inactive))
- RBM33 (RNA binding motif protein 33)
- STAM (signal transducing adaptor molecule)
- NEDD4L (NEDD4 like E3 ubiquitin protein ligase)
- PDLIM5 (PDZ and LIM domain 5)
- PUM1 (pumilio RNA binding family member 1)
- SREK1 (splicing regulatory glutamic acid and lysine rich protein 1)
- ELOVL5 (ELOVL fatty acid elongase 5)
- PUM2 (pumilio RNA binding family member 2)
- TRA2A (transformer 2 alpha homolog)
- ZC3HAV1 (zinc finger CCCH-type containing, antiviral 1)
- SHANK2 (SH3 and multiple ankyrin repeat domains 2)
- NR3C1 (nuclear receptor subfamily 3 group C member 1)
- DHX15 (DEAH-box helicase 15)
- PYGL (glycogen phosphorylase L)
- MIER1 (MIER1 transcriptional regulator)
- DNAJC5 (DnaJ heat shock protein family (Hsp40) member C5)
- KTN1 (kinectin 1)
- MRTFA (myocardin related transcription factor A)
- MSN (moesin)
- MORF4L1 (mortality factor 4 like 1)
- JAK1 (Janus kinase 1)
- ASCC3 (activating signal cointegrator 1 complex subunit 3)
- THSD4 (thrombospondin type 1 domain containing 4)
- RRM2 (ribonucleotide reductase regulatory subunit M2)

Decreased expression (100):
MT2A, TMSB10, FTL, GAPDH, VIM, RPL23, RPLP1, HSP90AA1, TM4SF1, FTH1, EIF1, RPS27A, RPL19, RPS19, RPL31, IER3, RPS29, PTMA, RPS21, RPS8, RPL36, TPT1, TXNRD1, TFPI2, RPS23,
RPL37A, EEF2, RPL12, RPL8, AKAP12, RACK1, RPL35A, RPS5, UBC, RPLP0, RPS16, GRAMD1B, RPL11, ATP5F1E, RPL28, RPL32, PFN1, RPS24, CYP1B1, CALM2, S100A10, HSPA5, RPS27, RPS17, LANCL1,
RPS6, RPLP2, PM20D1, COX4I1, HNRNPH1, SLC38A1, RPL37, RPS25, SERF2, PDE4D, RPL9, RPS3, CALM1, UQCRB, S100A6, RPL7, NNMT, SLC38A2, RPS15, TIMP1, RPL36AL, RPS12, S100A11, COXFA4L3, PKM,
RPS11, ENO1, SRP14, RPL18, UBB, RPL30, RPS20, AREG, RPL34, RPS13, PSMA7, HMGB1, RPL10A, FGB, TPI1, S100A9, NR4A2, GABARAPL2, RPL26, RPS14, LMNA, RPL17-C18orf32, EIF4A1, TOP2A, LOC102724023
